# GSE225735 0 V 4 ALDOSTERONE HUMAN

Organism: Homo sapiens
Source: Enrichr library RummaGEO DrugPerturbations 2025
Set type: genes differentially expressed after treatment with a drug or compound
Resource: https://rummageo.com/

Up-regulated or higher (587):
ABCA10, ABCA5, ABCA6, ABCA9, ABCB8, ABCC1, ACACB, ACCS, ACSBG2, ACTMAP, ACTR8, ADAM10, ADAM8, ADAMTSL1, ADAT1, AGAP9, AGL, AGO2, AKAP6, AKAP9, AKNA, ALS2, AMMECR1, ANKMY1, ANKRD13B,
ANKRD26, ANKRD36, ANKRD6, AP1G2, APOA1, APOB, ARMH4, ASAH2, ASAP1, ASAP3, ASB16, ATAD3C, ATG16L2, ATP2A3, ATP7A, BAIAP2L2, BEGAIN, BHMT, BIRC6, BLNK, BLTP1, BMP8A, BMPR2, BOD1L1, BORCS8-MEF2B,
BSN, C14orf132, C20orf204, C6orf89, CA2, CA4, CABLES1, CACNA1C, CACNG8, CADPS2, CALD1, CAPN3, CAPRIN2, CATSPER2, CCDC14, CCDC144A, CCDC150, CCDC3, CCDC57, CCDC62, CCDC88A, CD226, CD3D, CDH2, CDK5RAP2,
CDKL5, CEP126, CEP152, CFAP251, CFAP43, CFAP44, CFAP46, CFAP92, CFLAR, CHTF18, CLCN5, CLCNKA, CLEC1A, CLSPN, CLTCL1, CNNM2, COL10A1, COL27A1, COL4A1, COL4A2, COL7A1, COLGALT2, CORIN, COX15, COXFA4L2,
CPM, CTNNA2, CUL9, CUX1, CUX2, CYP27B1, CYP4V2, DAPK1, DBF4B, DCAF17, DCDC2C, DCLK1, DCLRE1C, DDI2, DDX11, DENND4B, DGKH, DHX33, DMAP1, DMD, DNAH1, DNAH10, DNAJC13, DNASE1, DNHD1,
DOCK8, DOCK9, DOK3, DPP10, DPP7, DSE, DUOX2, DUSP2, DYNC1H1, DYNC1LI2, DZIP3, EBF3, EHBP1, EMC1, EMILIN2, EML1, ENTPD1, ENTPD5, EP400, EPB41L1, EPHB1, ERBB2, ERVW-1, FAM120C, FAM169A,
FAM186B, FAM227A, FAM228B, FAM86B1, FAN1, FARP1, FAXC, FBLN7, FBXL8, FBXO15, FBXW12, FBXW8, FERMT2, FGD6, FHAD1, FIBCD1, FMNL1, FN3K, FOXRED1, FRAS1, FREM2, FRK, FRMD4B, FRY, FSIP2,
FTCD, GABBR1, GABRP, GALT, GARIN1A, GASK1A, GCFC2, GCSAML, GEMIN5, GLI2, GNG14, GNLY, GOLGA1, GOLGA4, GOLGA6L22, GOLGA6L7, GOLGA8B, GOLIM4, GON4L, GPAM, GPATCH4, GPR135, GPR158, GPRASP2, GPSM2,
GRB14, GRIA2, GRIN2C, GSE1, GVQW3, H1-6, HCFC1, HCN3, HDAC6, HEATR1, HEATR5A, HEATR5B, HEATR9, HECTD2, HECTD4, HEMK1, HERC2, HIVEP3, HNF1A, HNRNPH1, HOXB8, HOXB9, HOXC11, HP1BP3, HTR6,
HUWE1, HYDIN, HYPK, IBTK, IDE, IFT122, IFT172, IKBKE, IL3RA, IL7, IMPACT, INCA1, INTU, ITGA10, ITGA11, ITGA6, ITGA7, ITIH3, ITIH4, IVNS1ABP, IZUMO1, JMJD7, JPH2, KCNAB3, KCNJ5,
KCNMB1, KCTD19, KDM5D, KIAA1549L, KICS2, KIF13A, KIF7, KLF17, KLF7, KLHDC4, KLHDC8A, KLHL34, KMT2C, KMT2D, KPNA7, L3MBTL1, LAMB1, LARS1, LENG8, LMO7, LOC102724560, LOC107987479, LPP, LRRC37A3, LRRK1,
LTB4R2, LTBP1, LURAP1, MAB21L3, MACF1, MAGI3, MAMDC4, MAP1B, MAP2K6, MAP7, MAPK10, MAPK12, MARCHF11, MARCHF4, MASP2, MBOAT2, MC1R, MCM8, MDC1, MDGA1, MDN1, MED12, METAP1D, METTL1, MMD2,
MMP19, MMP24, MPRIP, MROH1, MSH5, MTOR, MYEF2, MYO5B, MYRIP, MYSM1, NAA25, NALF1, NAV1, NBPF1, NBPF10, NBPF12, NBPF14, NBPF19, NBPF20, NCOA2, NDOR1, NECTIN3, NEK10, NEUROD1, NFAT5,
NFILZ, NFKBIZ, NFX1, NIPAL1, NKTR, NLRP4, NNT, NOL6, NOTCH2NLC, NPHP3, NPIPB13, NPIPB4, NPIPB5, NPIPB7, NPTXR, NR2E1, NR4A1, NR4A3, NUDT16, NUTM2E, ODAD1, ODF2, OLFML2A, ONECUT2, OPRD1,
OR4D1, OR4F17, OR4K2, OR51D1, OXCT1, P2RY4, PAFAH2, PAPSS2, PCDH11X, PCDHA4, PCLO, PCNT, PCNX2, PCSK7, PDE10A, PDPR, PEAK1, PEDS1, PFKFB2, PGCKA1, PHKA2, PHKB, PHYKPL, PIK3C2G, PITPNC1,
PLA2G6, PLEC, PLEKHA1, PLEKHH2, PLG, PLPP2, PLS3, PNISR, PNMA2, POGLUT3, POLR1A, POLR2J3, PPP2R3B, PPP3R2, PPP4R3C, PRAP1, PRDM15, PRELID3A, PRKDC, PRLR, PRR33, PRUNE2, PSG9, PTCD2, PTGES,
PTGES3L, PTPRT, PUM3, PXYLP1, RAB3B, RAB3C, RABL3, RAD52, RAD9B, RALGAPA2, RANBP2, RAP1GAP, RASGRP3, RBM28, RBM47, RBM6, RBMS3, REEP1, REL, RFTN2, RGPD6, RGS7BP, RIC3, RNF213, RNF224,
RPTOR, RRP12, RSPRY1, RTEL1, SAMD9L, SASH1, SATB2, SCART1, SCFD1, SCN2A, SCN2B, SCNN1D, SDK2, SEMA3D, SEMA6D, SEPTIN11, SERPINA2, SETD2, SETD4, SETDB1, SFI1, SFXN2, SHTN1, SKIL, SLC22A2,
SLC22A3, SLC24A1, SLC26A1, SLC2A9, SLC30A10, SLC34A3, SLC44A5, SLC47A1, SLC7A11, SLC9A8, SLFN12L, SLFNL1, SLTM, SLX4, SMAD6, SMCHD1, SMG1, SMU1, SNAI2, SNAP25, SNAPC4, SOBP, SORBS2, SORD, SOX6,
SPATC1, SPDYE10, SPDYE16, SPDYE2, SPDYE5, SPG11, SPTBN2, SPTBN5, SRBD1, SRPK3, SRRM1, SRRM2, SRRM5, ST8SIA5, STARD8, STARD9, STK36, STK4, STS, STXBP5L, SULF2, SV2B, SV2C, SYAP1, SYNE2,
SYNE3, SYNJ1, SYT14, SZT2, TAB3, TANC2, TBC1D10C, TBC1D32, TBC1D3L, TCAF1, TENM4, THADA, TLN2, TMEM106A, TMEM131, TMEM255B, TMEM94, TMOD2, TNS3, TONSL, TPMT, TRAPPC11, TRIM56, TRIM61, TRIM66,
TRIP11, TRIP6, TRPM3, TSC1, TSC2, TSHZ2, TSTD2, TTC3, TTC34, TTR, TULP4, TXK, UBASH3B, UBN2, UBR4, UNC13A, URB1, USP40, UTP20, UVSSA, VPS13C, VPS13D, WDR27, WDR35, WDR90,
WHRN, WWC3, WWP1, XIRP1, YJEFN3, ZBTB20, ZBTB47, ZBTB8B, ZC3H6, ZC3H7A, ZDHHC2, ZFYVE26, ZNF142, ZNF197, ZNF260, ZNF268, ZNF33A, ZNF347, ZNF37A, ZNF397, ZNF469, ZNF471, ZNF480, ZNF514, ZNF536,
ZNF621, ZNF626, ZNF638, ZNF641, ZNF69, ZNF704, ZNF836, ZNF84, ZNF846, ZNF853, ZNG1A, ZZEF1

Down-regulated or lower (1234):
AAGAB, ABCG2, ABHD15, ABHD3, ABHD6, ABHD8, ABT1, ABTB1, ACADS, ACE2, ACSS2, ACTL6A, ADAM15, ADCK2, ADCY8, ADGRE1, ADH5, ADIPOR1, ADIPOR2, ADO, ADPGK, ADPRS, ADRA2C, AGPAT2, AGRN,
AGRP, AGTRAP, AGXT, AHCY, AIF1L, AK2, AKIRIN2, AKT1, AKT1S1, AKTIP, ALDH18A1, ALDH1B1, ALDH2, ALDOC, ALG2, ALKBH5, ALKBH7, AMFR, ANAPC10, ANKRD9, ANO1, AOC3, AP2A1, AP2S1, AP3M2,
APH1A, APMAP, APOE, APOL1, APOL3, ARF1, ARF5, ARFGAP3, ARHGAP10, ARK2C, ARL4A, ARL6IP6, ARL8A, ARPC1A, ARPC5L, ARRB2, ASB13, ASF1B, ATF4, ATF5, ATG13, ATG4D, ATP1A4, ATP1B2, ATP5F1B,
ATP5F1C, ATP5F1D, ATP5MF, ATP5MJ, ATP6AP1, ATP6V0B, ATP6V0C, ATP6V0E1, ATP6V0E2, ATP6V1F, ATP6V1G2, ATPAF1, ATRAID, AUP1, AURKAIP1, AZIN2, B2M, B4GALT1, B4GALT2, B4GALT5, B4GAT1, BAD, BAG3, BCAT2, BCKDHA,
BCL10, BCL2L12, BCL7B, BCL7C, BHLHE40, BICDL1, BID, BIK, BIN1, BLOC1S3, BORCS7, BPGM, BRSK1, BTG1, BTN3A2, BTN3A3, C14orf119, C17orf58, C1GALT1C1, C1orf115, C1orf122, C1R, C2orf72, C3, C3orf38,
C4A, C8orf76, C9orf85, CABLES2, CABP1, CACNA1H, CADM1, CADM4, CALHM6, CANT1, CARD19, CARHSP1, CARMIL1, CASP1, CBX7, CBX8, CCDC187, CCDC28A, CCDC71, CCDC85C, CCM2L, CCN3, CCND3, CCNG1, CCT3,
CD276, CD46, CD58, CD59, CD79A, CD81, CD82, CDC123, CDC25C, CDC34, CDC42EP4, CDIPT, CDK2, CDKN1B, CDKN2A, CDKN2C, CDKN2D, CDT1, CDYL, CEBPB, CEBPD, CERS4, CFAP20, CGREF1, CHAC1,
CHEK2, CHIC2, CHKA, CHMP1A, CHMP1B, CHMP4B, CHMP5, CHORDC1, CHRNA5, CHST14, CHST7, CIAO2B, CIB2, CIRSR, CISD1, CISD2, CKAP4, CKLF, CKS2, CLDN1, CLDN4, CLEC4C, CLIC1, CLSTN3, CMC1,
CNN3, CNNM3, CNOT11, CNOT8, CNPPD1, CNPY3, COL5A3, COLGALT1, COMMD5, COMMD6, COPG1, COQ10A, COQ8A, COX4I1, COX5A, COX5B, COX7A2L, CPB1, CPSF4, CPTP, CRACD, CRCP, CSNK1G2, CSRNP1, CST3,
CSTF1, CTBP1, CTNNAL1, CTSB, CTSF, CTXN1, CUTA, CXCL16, CYP11A1, CYP17A1, CYP21A2, CYP51A1, CYRIB, CYSLTR2, CYSTM1, DAZAP2, DBR1, DCAF11, DDB2, DDIT4, DDOST, DDR1, DEAF1, DEDD2, DEF8,
DEGS1, DEXI, DGUOK, DHCR24, DHCR7, DHRS7, DHX40, DKK2, DLL3, DNAAF2, DNAAF3, DNAJB11, DNAJC12, DNAJC8, DNTTIP1, DOK7, DOLK, DPEP2, DPEP3, DPP4, DRAXIN, DUSP14, DUSP3, DUSP5, DUSP6,
DVL1, DYNC1I2, DYRK1B, E2F6, ECE1, ECH1, ECI1, EEF1A1, EEF1G, EEIG1, EFHD2, EFNA2, EFNA3, EFNA4, EFNB1, EGFL7, EGLN1, EGLN2, EGR2, EHD1, EID2, EIF1, EIF2AK1, EIF4B, EIF4H,
ELF2, ELOVL3, ELP5, EMC7, EMC9, EMID1, EMP2, ENDOG, ENO1, ENPP3, ENSA, EOLA2, EPOP, EPOR, ERGIC3, ERP44, ETF1, ETV5, EXOC6, F3, FAAH2, FADS2, FAM110D, FAM114A1, FAM120AOS,
FAM131C, FAM216A, FAM220A, FAM241B, FAM32A, FAM43B, FAM53C, FBXL20, FBXO32, FBXO8, FBXW9, FCER2, FCHO1, FDFT1, FDX1, FEN1, FGF13, FIS1, FITM1, FKBP10, FKBP5, FKBP8, FLOT1, FLYWCH2, FN3KRP,
FNBP1, FOSB, FOSL2, FST, FXR2, G6PC3, GABARAPL2, GALNT11, GALP, GAPDH, GATC, GDE1, GEMIN7, GINM1, GINS2, GIPC1, GIT1, GKAP1, GKN1, GLIPR2, GLRB, GMDS, GMNN, GMPR, GNA12,
GNAI2, GNB5, GOLM1, GOLPH3L, GORASP2, GPC1, GPR137B, GPR75-ASB3, GPX8, GRB2, GRINA, GRK2, GRK6, GRN, GSK3A, GSTA1, H1-0, H1-10, H2AC25, H2AX, H3-3B, HACL2, HADHB, HAGH, HAGHL,
HAUS2, HBP1, HDIP1, HEXA, HEXB, HIBADH, HINT1, HLA-A, HLA-B, HLA-C, HLA-F, HNRNPA1, HNRNPC, HOXA3, HOXA5, HOXA7, HOXB7, HPS6, HSD11B1, HSD17B4, HSD3B2, HSPA14, HSPA2, IDI1, IDO1,
IFI16, IFI27L2, IFI6, IFIH1, IFIT1, IFIT5, IFITM1, IFITM10, IFNGR2, IFRD1, IFT20, IGFBP2, IKBIP, IL13RA2, ILRUN, INAFM2, ING4, INTS8, IQCB1, IRF1, IRF2, IRF2BP1, IRF6, IRX5, ISCA2,
ISG20, IST1, ISY1-RAB43, ITGA1, ITGB1BP1, ITM2B, ITM2C, ITPKA, IVD, JMJD6, JPT2, JSRP1, JUND, KANSL2, KATNA1, KCNC2, KCNE3, KCNH8, KCNK3, KCNT2, KCTD10, KCTD5, KDELR1, KDELR2, KDF1,
KDSR, KGD4, KIAA2013, KIFAP3, KISS1R, KLF16, KLF9, KLHDC2, KLHDC3, KLHDC8B, KLK4, KTI12, LAMTOR5, LAPTM4A, LAPTM4B, LARP6, LDB2, LDHA, LDLRAP1, LMAN2, LMAN2L, LMBR1, LMBRD1, LOC112694756, LONP1,
LPAR1, LPCAT1, LRMDA, LRRC10B, LRRC42, LRRN3, LSM12, LSM6, LSM7, LUM, LY6E, LY6G6F, LYN, LZTS2, MAD2L1BP, MAD2L2, MAEA, MAF1, MAGEA12, MAGEA3, MAGEA6, MAGED1, MAGEF1, MAL2, MANBAL,
MAP1S, MAP2K1, MAP2K5, MAP4K2, MAPK8IP1, MATN2, MBOAT7, MCM7, MCMBP, MCRIP2, MED26, MED27, MED31, MEMO1, MESD, METTL2A, METTL9, MFGE8, MGARP, MICA, MID1IP1, MIDN, MIEF2, MIMS1, MKNK2,
MKRN1, MKRN3, MLLT3, MMP15, MNX1, MOGAT2, MOGS, MOXD1, MPLKIP, MPST, MPV17L2, MRFAP1, MRPL12, MRPL13, MRPL14, MRPL34, MRPL41, MRPL43, MRPL44, MRPS2, MRPS24, MRPS6, MSANTD3, MSL1, MSRB1,
MT1X, MTA2, MTFMT, MTFP1, MTFR2, MUCL1, MUL1, MUSK, MVD, MVK, MXD4, MXI1, MYADM, MYC, MYCBP2, MYL12A, MZT2A, MZT2B, NAA38, NAA60, NAP1L1, NAP1L4, NASP, NATD1, NBDY,
NCKIPSD, NDN, NDUFA13, NDUFA2, NDUFAB1, NDUFAF7, NDUFB11, NDUFB6, NDUFB8, NDUFC1, NECAP2, NECTIN2, NELFA, NELFB, NELL2, NENF, NEUROG2, NICOL1, NIM1K, NINJ1, NKAP, NLK, NONO, NOP53, NOSIP,
NOTUM, NPC2, NPEPPS, NPTX2, NR1H2, NR2F6, NRBP1, NRF1, NRG2, NRP2, NSDHL, NSMCE2, NSMCE3, NSMCE4A, NT5C2, NTS, NUCB1, NUDCD2, NXN, NXT1, OAS1, OAZ1, OAZ2, OBP2B, OCIAD1,
OLFM2, OLFM3, ORAI3, ORMDL3, OSBPL10, OSER1, OSMR, OTOG, OTUB1, OTUD5, OXLD1, P3H2, PA2G4, PABPN1, PAIP1, PAIP2, PARP8, PARP9, PARVB, PBXIP1, PCBD1, PCBP1, PCCA, PCGF1, PCNA,
PCSK1N, PDCD2, PDCD4, PDCD7, PDE11A, PDE6D, PDE7B, PDGFD, PDIA3, PDIA4, PDIA6, PDK4, PDRG1, PDXP, PDZD2, PEBP1, PEDS1, PELI1, PELI3, PELO, PEX11A, PEX11B, PEX2, PFDN4, PFDN5,
PFN1, PGAM4, PGK1, PGRMC2, PHB1, PHC2, PHF23, PHGDH, PHLPP1, PHYHIPL, PI4KB, PIERCE2, PIGY, PIH1D1, PIKFYVE, PIM2, PIM3, PINK1, PIP4P1, PIP5K1A, PIP5K1B, PITHD1, PITPNM1, PITRM1, PKM,
PKN1, PKNOX1, PLA2G15, PLA2G1B, PLA2G4D, PLAAT4, PLEK2, PLEKHF1, PLEKHO2, PLIN3, PLK2, PLOD1, PLP2, PMAIP1, PML, PMM1, PMPCA, PNPLA2, PNPLA3, POLD3, POLE3, POLE4, POLR1D, POLR2H, POLR2I,
POLR2K, POP7, PPA2, PPIA, PPIAL4G, PPIB, PPIF, PPM1B, PPME1, PPP1R16A, PPP1R1B, PPP1R37, PPP1R8, PPP2R2D, PPP2R5D, PPT1, PPY, PRADC1, PRCC, PRCP, PRDX4, PRDX5, PRICKLE1, PRIM2, PRKCA,
PRNP, PRPF19, PRR7, PRUNE1, PSEN1, PSMA2, PSMB8, PSMB9, PSMD8, PSME1, PSME2, PSME3, PTDSS1, PTGES3, PTGR3, PTMS, PTP4A2, PTPN9, PTPRA, PTRH2, PTRHD1, PWWP2B, PWWP3B, PXMP2, PYGL,
PYGO2, PYURF, QPCT, QPCTL, QPRT, QTMAN, RAB35, RAB38, RAB3A, RAB4A, RAB4B, RAB5B, RAB5IF, RAB6A, RAB9A, RABAC1, RABGEF1, RAD51, RAI1, RALYL, RBBP4, RBM18, RBM22, RBM38, RBX1,
RDH11, REEP6, REG3A, RELL1, REPIN1, RETREG2, RETREG3, REXO1, REXO4, RFPL4AL1, RGS3, RHOF, RHOG, RHPN1, RILPL1, RIPK2, RITA1, RMC1, RMDN3, RNASE7, RNASEH2A, RNASEK, RNF113A, RNF122, RNF138,
RNF139, RNF145, RNF166, RNF181, RNF187, RNF4, RNF5, RNPEPL1, RNPS1, RORA, RPL13A, RPL15, RPL17-C18orf32, RPL18, RPL18A, RPL21, RPL22L1, RPL23, RPL27, RPL27A, RPL28, RPL3, RPL30, RPL31, RPL34,
RPL35, RPL36, RPL37, RPL37A, RPL39, RPL4, RPL41, RPL5, RPL7A, RPL8, RPL9, RPLP1, RPLP2, RPN1, RPN2, RPS10, RPS11, RPS15A, RPS18, RPS19, RPS19BP1, RPS21, RPS24, RPS25, RPS27,
RPS29, RPS3, RPS3A, RPS6KA4, RPS6KC1, RPS7, RPS8, RPS9, RPUSD1, RPUSD2, RPUSD4, RRAGA, RSL24D1, RTCA, RTN3, RUNX2, RWDD2A, RXRB, S100A4, SAP30, SAP30L, SAPCD2, SAT2, SAV1, SCAMP2,
SCGB1D2, SCTR, SDC2, SDC3, SDC4, SDF4, SEC11A, SEC14L2, SELENOH, SELENOP, SELPLG, SEMA4B, SEMA4C, SEMA4G, SEMA7A, SENP3, SERF2, SERINC3, SERPINA7, SERPINF1, SESN2, SF3B4, SFT2D1, SFTPA2, SH3BP5L,
SH3D19, SH3GL1, SIGIRR, SINHCAF, SIX2, SKP1, SLAIN1, SLBP, SLC10A3, SLC15A2, SLC1A1, SLC25A1, SLC25A5, SLC25A51, SLC25A6, SLC26A11, SLC2A1, SLC35A1, SLC35F2, SLC37A4, SLC39A1, SLC39A7, SLC44A1, SLC44A3, SLC49A4,
SLC52A2, SLC5A8, SLC6A13, SLC6A6, SLC7A7, SLC7A8, SMAP2, SMARCD2, SMCO4, SMG8, SMIM3, SMN2, SNAPC1, SNIP1, SNRNP40, SNRPB, SNRPG, SNX6, SNX9, SP6, SPATS2, SPICE1, SPINDOC, SPINK2, SPPL2A,
SPPL3, SPRED2, SPSB3, SRI, SRPRB, SRSF3, SSBP4, SSNA1, SSX2IP, ST3GAL5, STARD10, STARD3, STARD7, STAU2, STIM2, STK11, STOX1, STRA6, STRN4, STX3, STX5, STXBP1, SUCLG1, SULT1A1, SULT1A3,
SUMO2, SUN1, SURF2, SURF4, SURF6, SYK, SYNGR2, SYP, SYS1, SZRD1, TADA2B, TAFA5, TAGLN2, TANK, TAPBPL, TBC1D2B, TBC1D8, TBCA, TBCC, TBL2, TECR, TENT5C, TERF2IP, TGFB1, TGIF1,
THOC3, THOC7, TIMM10B, TIMM29, TIMP2, TJP3, TLE1, TLE3, TLE5, TLNRD1, TM7SF3, TMA7, TMBIM6, TMED1, TMED3, TMED4, TMED9, TMEM109, TMEM115, TMEM129, TMEM14C, TMEM177, TMEM185A, TMEM203, TMEM248,
TMEM250, TMEM38B, TMEM50A, TMEM51, TMEM63B, TMEM68, TMEM70, TMPRSS9, TMT1A, TMUB1, TMX2, TNFAIP3, TNFRSF1B, TNFSF9, TNIP2, TOB2, TOLLIP, TOMM40, TOMM5, TOR1A, TOR2A, TP53I13, TP53RK, TPBG, TPD52L1,
TPD52L2, TPI1, TPPP3, TPST1, TPT1, TRAFD1, TRIB1, TRIM11, TRIM50, TRIM69, TRIM9, TRIR, TRNP1, TRPC5OS, TRUB2, TSC22D1, TSC22D4, TSEN34, TSFM, TSLP, TSPAN1, TSPAN18, TSPAN7, TSPO, TSPYL1,
TSTD1, TTC9C, TUBA1A, TUBB4A, TUBB4B, TULP3, TUSC2, TWF2, TWIST1, TXNDC12, TXNDC9, UBA52, UBAC1, UBAC2, UBALD1, UBALD2, UBC, UBE2A, UBE2D2, UBE2E2, UBE2E3, UBE2H, UBE2I, UBE2J2, UBE2Q1,
UBE2S, UBL4A, UBL5, UBXN2A, UGCG, UNC119B, UNC5B, UQCC3, UQCC4, UQCR11, UQCRFS1, USH1C, USP39, UST, VAMP8, VASP, VCF1, VDAC2, VKORC1, VMA22, VPS37B, VPS37C, VPS72, VSIR, VWA1,
WBP2, WDR20, WDR45B, WDR54, WIPI2, WRNIP1, WTAP, XBP1, XRCC3, XYLT2, YBX1, YIF1A, YIF1B, YIPF1, YIPF2, YIPF3, YPEL5, YRDC, YTHDF2, YY1, YY1AP1, ZBED8, ZBTB22, ZBTB42, ZBTB9,
ZC3H11A, ZCCHC17, ZCCHC3, ZDHHC12, ZER1, ZFP36L1, ZFTA, ZIC2, ZKSCAN5, ZMYND19, ZNF184, ZNF207, ZNF212, ZNF219, ZNF227, ZNF263, ZNF282, ZNF395, ZNF410, ZNF428, ZNF48, ZNF547, ZNF552, ZNF581, ZNF628,
ZNF653, ZNF672, ZNF706, ZNF768, ZNF77, ZNF787, ZNF830, ZNF835, ZSWIM4

Study: GSE225735
